Organism: Homo sapiens
Source: Harmonizome dataset CMAP Signatures of Differentially Expressed Genes for Small Molecules
Set type: small molecule perturbation
Association: gene-small molecule associations by differential expression of gene following small molecule perturbation
Measurement: gene expression by microarray

Increased expression (98):
ACSBG1, ADORA1, ALDOB, ANO2, AQP3, AREG, ARTN, ATF3, BDKRB2, BIRC3, BMERB1, C11orf16, C5AR1, CCDC186, CCDC33, CCN2, CDH5, CFAP69, CHAC1, CLK3, CMKLR2, COL5A1, CRISP2, CRISPLD2, CYP26A1,
DCT, DDIT3, DFFB, DHRS3, DUSP4, EGR1, ETV5, FAM30A, FOSL1, GPR37L1, HBEGF, HLA-DRB6, HOXB6, HSD3B1, ICAM1, IGFBP3, IL5RA, INHBE, IRS2, ITGB6, JUND, KCNMA1, LIF, LOC157562, LPAR4,
LRRN3, MAFF, MALL, MEFV, NAV2, NCAM1, NDE1, NF2, NUDT18, ONECUT2, PAPPA2, PDE4DIP, PDE8B, PHLDA1, PLA2G4C, PLAUR, PLVAP, PMAIP1, POFUT1, PTGES, PTGS1, RASGRP2, RASSF1, RCE1, RSL1D1,
RUNX1, SAT1, SCAND2P, SEMA3B, SERPINA3, SHANK2, SIGLEC8, SLC6A9, SMAD3, SOX9, SPRY4, ST3GAL1, TCIM, TEX14, TGFBI, THSD4, TIMP3, TLR2, TMPRSS4, TNFRSF21, TRMT9B, ZNF385D, ZNF473

Decreased expression (97):
- CRY2 (cryptochrome circadian regulator 2)
- ACAD10 (acyl-CoA dehydrogenase family member 10)
- FPGS (folylpolyglutamate synthase)
- SP140L (SP140 like nuclear body protein)
- BMP4 (bone morphogenetic protein 4)
- DYNC2H1 (dynein cytoplasmic 2 heavy chain 1)
- PUS7L (pseudouridine synthase 7 like)
- ZNF273 (zinc finger protein 273)
- TSPYL4 (TSPY like 4)
- TOPORS (TOP1 binding arginine/serine rich protein, E3 ubiquitin ligase)
- POM121 (POM121 transmembrane nucleoporin)
- BCL2L2 (BCL2 like 2)
- POLA2 (DNA polymerase alpha 2, accessory subunit)
- FBXO3 (F-box protein 3)
- FANCE (FA complementation group E)
- KRT31 (keratin 31)
- BCLAF1 (BCL2 associated transcription factor 1)
- DBR1 (debranching RNA lariats 1)
- SLC2A8 (solute carrier family 2 member 8)
- KRT8P12 (keratin 8 pseudogene 12)
- PCDHB3 (protocadherin beta 3)
- ZKSCAN4 (zinc finger with KRAB and SCAN domains 4)
- C14orf93 (chromosome 14 open reading frame 93)
- GABPA (GA binding protein transcription factor subunit alpha)
- NKX3-2 (NK3 homeobox 2)
- ATG2B (autophagy related 2B)
- MTHFSD (methenyltetrahydrofolate synthetase domain containing)
- MAP3K2 (mitogen-activated protein kinase kinase kinase 2)
- IRS1 (insulin receptor substrate 1)
- ZBTB25 (zinc finger and BTB domain containing 25)
- LINC00115 (long independently transcribed non-coding RNA 115)
- PKIA (cAMP-dependent protein kinase inhibitor alpha)
- ODF2 (outer dense fiber of sperm tails 2)
- ZXDC (ZXD family zinc finger C)
- NDUFAF7 (NADH:ubiquinone oxidoreductase complex assembly factor 7)
- OVGP1 (oviductal glycoprotein 1)
- MAFB (MAF bZIP transcription factor B)
- VCPIP1 (valosin containing protein interacting protein 1)
- MSANTD2 (Myb/SANT DNA binding domain containing 2)
- FAM184A (family with sequence similarity 184 member A)
- ZNF180 (zinc finger protein 180)
- TRIM52 (tripartite motif containing 52)
- ARID4A (AT-rich interaction domain 4A)
- TNKS2 (tankyrase 2)
- CA2 (carbonic anhydrase 2)
- NLRX1 (NLR family member X1)
- TPST1 (tyrosylprotein sulfotransferase 1)
- CLCN2 (chloride voltage-gated channel 2)
- CRELD1 (CRELD disulfide isomerase 1)
- BRINP3 (BMP/retinoic acid inducible neural specific 3)
- VASH2 (vasohibin 2)
- NXN (nucleoredoxin)
- WDR76 (WD repeat domain 76)
- TMEM184C (transmembrane protein 184C)
- SEMA4C (semaphorin 4C)
- IPPK (inositol-pentakisphosphate 2-kinase)
- PITX2 (paired like homeodomain 2)
- MTR (5-methyltetrahydrofolate-homocysteine methyltransferase)
- ZNF816 (zinc finger protein 816)
- ABCA11P (ATP binding cassette subfamily A member 11, pseudogene)
- LOC202181
- BCL11B (BCL11 transcription factor B)
- SALL2 (spalt like transcription factor 2)
- APBB3 (amyloid beta precursor protein binding family B member 3)
- POLR1HASP (POLR1H antisense, pseudogene)
- AKR1C3 (aldo-keto reductase family 1 member C3)
- TMUB2 (transmembrane and ubiquitin like domain containing 2)
- NUDT13 (nudix hydrolase 13)
- CLCN5 (Cl-/H+ antiporter 5)
- NLK (nemo like kinase)
- SUV39H2 (SUV39H2 histone lysine methyltransferase)
- ALOX12P2 (arachidonate 12-lipoxygenase pseudogene 2)
- FSTL3 (follistatin like 3)
- PLCXD1 (phosphatidylinositol specific phospholipase C X domain containing 1)
- ZNF586 (zinc finger protein 586)
- RIGI (RNA sensor RIG-I)
- LYPD1 (LY6/PLAUR domain containing 1)
- WDR62 (WD repeat domain 62)
- ARMCX5 (armadillo repeat containing X-linked 5)
- PRR15L (proline rich 15 like)
- GHR (growth hormone receptor)
- NALF1 (NALCN channel auxiliary factor 1)
- MCOLN3 (mucolipin TRP cation channel 3)
- RBM4B (RNA binding motif protein 4B)
- ZNF74 (zinc finger protein 74)
- KIAA0894
- SLC6A14 (solute carrier family 6 member 14)
- HIRA (histone cell cycle regulator)
- GUSBP3 (GUSB pseudogene 3)
- PLEKHO1 (pleckstrin homology domain containing O1)
- TRIM45 (tripartite motif containing 45)
- ZNF253 (zinc finger protein 253)
- RP2 (RP2 activator of ARL3 GTPase)
- LYRM9 (LYR motif containing 9)
- SLC26A2 (solute carrier family 26 member 2)
- ZNF14 (zinc finger protein 14)
- SEC61A2 (SEC61 translocon subunit alpha 2)

Set: mebendazole-4694
